# ARHGEF12

Organism: Homo sapiens
Source: CM4AI KOLF21J CRISPRi Gene Perturbation Atlas, Harmonizome

Up-regulated genes (289):
TDO2, INSYN2B, SLC25A2, ADGRA1, H3-7, CD8A, CKM, OR10A2, NHLRC1, FAM9B, CXorf58, ARSF, MRPL38, CLDN9, SLC4A1, SMIM28, DHRS2, MSRA, RAB40AL, PCDH18, NUP42, GFRA3, IL27RA, PLEKHA5, LY6K,
ARSH, ELAVL3, OR2H1, CFAP65, ABR, GDF9, EMP1, GARIN1A, FANCE, KCTD19, TAS2R19, MILR1, OTUD3, COL9A2, SFXN3, CIMIP2B, CLEC4D, APOC4, NSG2, TULP4, SDSL, SPMIP9, PHLDA1, COL11A2, RNF148,
SLC22A9, SLC9A3, FAM181B, CRYBA1, SLC28A1, PQBP1, ACOT1, KATNBL1, PSKH2, AIPL1, PHF24, FBXL22, ABCD2, KDELR2, KRT8, PGR, RHOBTB3, EHF, PASD1, KRT20, TSPYL6, MYOCOS, FMO1, NEDD4, VXN,
CD22, SLC25A45, GALNT9, RAB44, AGR3, FGF4, AURKA, CAND1, SLC38A3, OTULIN, CDHR4, HORMAD1, NECTIN4, GOLGA8K, HCRT, LRRC31, KLF2, LIF, TMEM156, ARMCX5-GPRASP2, DSPP, OR9H1, SLC25A38, APOA1, DPH5,
MT1G, PGBD4, CD151, DNAJC5, PCDHB7, NCBP1, CD8B, MESP2, TNFSF15, LAMB4, AMHR2, THAP11, GSTA1, MUSTN1, STMND1, UGT1A1, ALPG, CCDC83, APBB1IP, C12orf42, MR1, GOLGA6A, CCL27, ELL, ZMYM4,
OPRK1, LMOD2, LRIT1, SPINK9, POC1B-DUSP6, KLK10, CFI, ZNF534, PTCRA, GPR21, ACE2, ANKRD44, CCDC198, DNAH9, POM121L2, FBXW10B, NDUFA11, OLIG1, TREM1, SERPINA12, IRX4, PRDM13, RNF34, CHRDL2, FIBIN,
SLC25A31, STXBP2, LRTM3, PPP1R3A, PROKR1, ALPK2, IQGAP2, PCDHGB5, MLN, IL11, EPO, PIK3R6, WNT3A, MMP1, SLC5A7, ENDOU, ZNF561, KLK12, GMNC, B4GALNT1, ARHGAP30, ACADL, OR56B1, GGTA1, WDR93,
TMEM176A, LPA, NYAP2, ACSM4, SKOR1, CD164L2, MYO7B, KRT73, NANOS3, VAX2, ANXA13, EPHA3, ABRA, NMUR2, SRD5A2, IL1R1, SIX1, OSTN, HRH1, PRG4, NLRP12, FZD7, CAPN14, NCMAP, ITLN1,
NIPAL4, TUBB8, ZC3H6, TOPAZ1, KLK7, SCNN1D, MT1H, LIPN, ZAN, LRRC72, DENND10, DHRS7, GALNT5, RHEX, HSPA14, PODN, MAMLD1, OR2V2, KCNQ2, CTCFL, NXPH3, POTEF, GLA, LRP6, MFAP3L,
RSPO3, KCNJ1, FAM135B, EZHIP, DDX54, ZHX3, TRIAP1, SHE, GNG8, CPLX4, CLEC12A, TF, FGF11, PPP1R14D, ATF4, GBA3, MUC5B, RILPL2, TMEM109, FOXN1, DAZL, SLC6A18, TAF4B, PNLIPRP1, KCNK9,
TPPP3, DNASE1, TRPV6, HAMP, AQP4, ZNF679, MTM1, TLR8, KRT80, SCML4, TMEM235, TRIM5, GPR17, ADAM2, PTPRM, PCP4L1, BBS9, TERF1, UBA7, ANKRD62, SULT2A1, SLC25A34, CHRNA6, SERTM2, C9orf85,
KCNK15, SELPLG, NPIPA8, PDZD9, TRPV3, OTP, CDK9, KCNS1, SACK1A, LCT, TMPRSS11D, SERTAD4, COX8C, PNPLA7
